CPC013 MCF7 24H-BRD-K45818044-10.0
Homo sapiens, Enrichr library LINCS L1000 Chem Pert

Set type: genes differentially expressed after treatment with a drug or compound
Resource: https://clue.io/

Up-regulated or higher (77):
CEP68, NAXD, STK10, USP14, CD40, INVS, EZH1, TRIM13, ITPR1, IDH2, ARHGAP33, ASRGL1, GYS1, FBXL6, DCAF10, CCL25, CAMK2B, SNCA, AKR1C2, CYP2W1, RNF34, MIA2, CLU, UBQLN2, CBLL1,
DYNC2LI1, JUN, BATF, EPN2, ATP6V0E2, SLC27A3, PLCE1, C2CD5, FBXL12, CACYBP, GHR, CEP76, SMC1A, HSD17B11, HCG9, ENSA, ARID5B, ADH5, CAV2, FUS, FPR3, RASGRF1, CLEC4A, DSG2, AMDHD2,
ADAMTS7, RRP8, ZC3H7B, B9D2, LMF2, LMO4, AMACR, PROS1, PAX4, CALU, PNP, ADCY2, FAIM, ASMT, HDAC1, DNMT3L, PTK2B, CACNA1D, BHLHE40, APOE, COL8A2, DNAJB4, EI24, CPD, SORBS3,
CYP2J2, MAIP1

Down-regulated or lower (76):
ABHD6, ACTB, ADAM3A, ADAM5, ADCK2, ADCY1, ADGRE3, ALOX12B, AMD1, AMH, ANKHD1, ANKLE2, ANKRD12, ANXA3, ARHGAP26, ARL1, ASNS, ATP6V1D, ATP8B4, BCAR3, BCL6, BZW1, CADM4, CAPNS1, CD164,
CDC14A, CDC16, CDC42, CENPA, CES3, CLSTN1, CNOT4, COX5B, COX6A1, DBN1, DCAKD, DLX4, DNAJC1, DUSP3, EED, EID1, FAM193B, FKBP4, FLAD1, FOLH1, FXYD3, GAS7, GFI1B, GNAS, GPX7,
GUCY1A2, H2AC6, HYOU1, KIFBP, LAGE3, MAPK13, MOG, MYL9, P2RY13, PAFAH1B3, PDE4DIP, PGRMC1, PHC1, PLEKHH3, PRRC2C, PTPRC, SACK1E, SLC35F2, SNTB2, ST7, STAT5B, TGFBR2, TIMM17B, TRAM2, TSPAN3,
WASHC3
